Organism: Homo sapiens
Source: CM4AI KOLF21J CRISPRi Gene Perturbation Atlas, Harmonizome

Up-regulated genes (245):
ABRA, ACY3, AKNAD1, ALKBH7, ANKRD62, ANTXRL, AP1M2, APOBEC4, ASB13, ASCL1, ASTN1, ATP1A4, B4GALT4, BCL2A1, BCL6B, BDKRB1, BEND5, BOLA2, BTG4, C11orf97, C4BPA, CACNG3, CAD, CBLN3, CCDC38,
CCL17, CCR9, CCT8, CD8B2, CDC20B, CDC26, CDHR5, CDON, CEP128, CEP295NL, CFH, CHRM1, CHRNB3, CHRND, CHST5, CIROP, CLDN16, CLDN5, CLEC18B, CLEC4E, CLXN, CMPK2, CNTF, CROCC2, CTAGE9,
CYB561, CYP2E1, DCDC2B, DEFB109B, DHRS9, DNASE2B, DRC7, DRICH1, EGR1, ERFE, ERICH4, EXOC3L4, FAM149A, FAM161B, FBLL1, FBXO47, FFAR4, FGFBP2, FKBP10, FOLR1, FOSB, FOXP3, FPGT, GABRG1, GALP,
GBP6, GDF9, GJB1, GNG3, GOLGA6B, GP1BB, GPR75, GPR85, GPT, GSDMC, HACL1, HAS1, HES3, HIC1, HMMR, IGFL3, IGSF9B, IL17B, ISL2, ITGAM, ITGBL1, KCNA2, KCNA7, KCNJ8, KIF2B,
LAMP3, LAPTM5, LCN15, LCN9, LITAFD, LMX1B, LOC124902436, LRRC15, LRRC46, LYZL1, MAGEA12, MAGEC3, MAP7, MEP1A, MIEF1, MINAR2, MIP, MISP, MLLT3, MRPL12, MRPS18C, MSH6, MT1A, MTNR1B, MYBPHL,
MYH7, MYMK, NCCRP1, NECTIN4, NELL2, NEU4, NHERF4, NLRP9, NPIPB8, NQO1, NRSN1, NTRK1, OR10A6, OR1L6, OR2A5, OR2L2, OR2T8, OR52A5, OR52E5, OR52K1, OR9H1, OXGR1, P2RX6, P2RY10, PCDH8,
PCDHB11, PCDHGA7, PCSK9, PDE3A, PDE4D, PGR, PHACTR3, PITX2, PLA2G12B, PLLP, PLN, PLPP4, PMCH, PPEF2, PWP2, PXT1, QTRT1, RANBP3, RASGEF1A, RASL10A, RERGL, RFPL2, RFPL3, RHOXF2, RNF167,
RORA, RPEL1, RSL24D1, RSPH3, SERPINB11, SFTPD, SHISA4, SLC10A5, SLC16A1, SLC16A8, SLC28A3, SLC2A5, SLC30A4, SLC30A6, SLC35D3, SLC35G6, SLC5A8, SLC7A13, SLX1A, SMIM1, SMIM20, SMIM43, SON, SORBS2, SP5,
SPAG7, SPI1, SPINK7, SPINT4, SPRR1B, SPRR2B, SSX5, SULT1C2, TADA3, TARP, TBC1D10C, TCF21, TDRD10, TENM1, TERB2, TEX13C, TEX19, TEX38, TGM4, TIGIT, TMEM151A, TMEM40, TMPRSS11A, TNFSF8, TNR,
TPBGL, TRAPPC2B, TRPC5OS, TRPM1, TRPV6, TTC9B, UGT2B7, VEPH1, VPS53, VRK2, YDJC, YIPF2, YPEL2, ZACN, ZBED6, ZDHHC17, ZG16B, ZNF492, ZNF570, ZNF639

Silenced gene: TDP1
